Organism: Homo sapiens
Source: Harmonizome dataset Tahoe Therapeutics Tahoe 100M Perturbation Atlas
Set type: drug perturbation
Association: gene-drug perturbation associations by differential expression of gene following drug perturbation
Measurement: gene expression by RNA-seq

Increased expression (100):
MDM2, HDAC9, BIRC3, HIVEP2, SMURF2, RASAL2, AHNAK, SERPINB2, MACF1, SQSTM1, DST, TXNRD1, FNIP1, STARD4, HNRNPU, TBL1XR1, EZR, PDE4D, HMGA2, SAMD4A, ZNF217, INTS6, KLF6, PCLO, BIRC2,
NLGN1, FOSL1, HNRNPH1, RPS29, IGF2BP2, ERBIN, PITPNC1, IL6ST, LMO7, PICALM, MARCHF4, USP53, PLK2, YAP1, TIPARP, SEMA3C, DLC1, HNRNPH3, CAMK2D, BCHE, EGFR, EIF4A2, NALF1, PPP1R9A, PRRC2C,
AKAP12, CENPE, ATRX, MCL1, ANKRD17, RSF1, RTN4, OGA, FNDC3B, PHF20, TFPI, LRMDA, NFAT5, DTNA, GJA1, BMPR1B, RFFL, NABP1, PARD3B, LGALS12, SEC62, AMPD3, CEP295, GULP1, RPS23,
BPTF, FEZ2, SLCO1B3, IL1RAPL1, NOP56, TRIM37, ITGA6, FBXO38, EPS8, GOLGB1, ASPM, C1S, RPS12, ZC3H11A, RAN, WDR43, MARCHF7, TAF1, VCAN, ITGA2, VPS13C, GNGT1, RPL37A, RPL35A, SPIRE1

Decreased expression (100):
HSP90AA1, GAPDH, HSP90AB1, AREG, TMEM41B, PABPC1, VMP1, ZBTB20, HSPD1, PCBP2, GARS1, MMP12, TMEM123, SETX, HSP90B1, SCD, KIF5B, EEF2, NHSL1, PFN1, ERBB4, EHBP1, NEK7, ANXA1, FXR1,
PTMS, YBX1, SMYD3, CARD16, MED13L, ERC1, NEBL, DPYD, EDARADD, MT2A, TPI1, EPHA6, SLC7A11, NR5A2, BIRC6, ALDH1A1, HSPA5, EDN1, CCNL1, MTHFD2, ARL15, CCT4, MAP1B, RBPJ, IPO7,
DKK1, EPRS1, ANKHD1, CAMKMT, FBXO11, EXOC6B, RAB1A, GFPT1, POTEF, OXR1, P4HA1, UBE2D3, OSBPL8, TBK1, MYL12B, TTC3, TENM3, ATP5F1B, CXCL8, CXADR, PDIA6, UBC, KMT2C, ATP11A, CNOT2,
KLHL24, NBEAL1, SBNO1, MARCHF6, ERO1A, RACK1, DCBLD2, USP34, RPLP0, ROBO2, AKAP9, FAF1, YME1L1, ARL5B, RAD21, RBM39, ANKRD28, OLA1, LOC112694756, VIM, COG5, PTGES3, PSME4, AP3S1, SPRED2

Set: Homoharringtonine_A-427
Homoharringtonine perturbation in A-427 cell line (Tahoe Therapeutics)
